Organism: Homo sapiens
Source: Enrichr library LINCS L1000 Chem Pert
Set type: genes differentially expressed after treatment with a drug or compound
Resource: https://clue.io/

Up-regulated or higher (102):
- H2BC8 (H2B clustered histone 8)
- ARHGAP22 (Rho GTPase activating protein 22)
- AKR1C2 (aldo-keto reductase family 1 member C2)
- CAV2 (caveolin 2)
- HLF (HLF transcription factor, PAR bZIP family member)
- CACNG5 (calcium voltage-gated channel auxiliary subunit gamma 5)
- GRM5 (glutamate metabotropic receptor 5)
- ADAMTS8 (ADAM metallopeptidase with thrombospondin type 1 motif 8)
- HACL2 (2-hydroxyacyl-CoA lyase 2)
- ABI2 (abl interactor 2)
- RRAGA (Ras related GTP binding A)
- CD93 (CD93 molecule)
- CAV1 (caveolin 1)
- CCR9 (C-C motif chemokine receptor 9)
- ABI3BP (ABI family member 3 binding protein)
- PROM1 (prominin 1)
- BIRC2 (baculoviral IAP repeat containing 2)
- TMEM97 (transmembrane protein 97)
- ATP2B1 (ATPase plasma membrane Ca2+ transporting 1)
- NOSIP (nitric oxide synthase interacting protein)
- ZC3H7B (zinc finger CCCH-type containing 7B)
- DLGAP4 (DLG associated protein 4)
- RFPL2 (ret finger protein like 2)
- CTTN (cortactin)
- CACNG4 (calcium voltage-gated channel auxiliary subunit gamma 4)
- CNKSR1 (connector enhancer of kinase suppressor of Ras 1)
- ERLIN1 (ER lipid raft associated 1)
- CYP2R1 (cytochrome P450 family 2 subfamily R member 1)
- GTF2F1 (general transcription factor IIF subunit 1)
- ITGB3BP (integrin subunit beta 3 binding protein)
- SIRT3 (sirtuin 3)
- ARHGEF3 (Rho guanine nucleotide exchange factor 3)
- HIGD1B (HIG1 hypoxia inducible domain family member 1B)
- ENDOU (endonuclease, poly(U) specific)
- TCP11L1 (t-complex 11 like 1)
- HOXA11 (homeobox A11)
- ATP11A (ATPase phospholipid transporting 11A)
- PSMB8 (proteasome 20S subunit beta 8)
- PPIL2 (peptidylprolyl isomerase like 2)
- RAP1GAP (RAP1 GTPase activating protein)
- RNASEH2A (ribonuclease H2 subunit A)
- EHD1 (EH domain containing 1)
- SLC29A1 (solute carrier family 29 member 1 (Augustine blood group))
- ATP11B (ATPase phospholipid transporting 11B (putative))
- ETV2 (ETS variant transcription factor 2)
- ITPR1 (inositol 1,4,5-trisphosphate receptor type 1)
- PLXDC1 (plexin domain containing 1)
- ARIH2 (ariadne RBR E3 ubiquitin protein ligase 2)
- ABCA4 (ATP binding cassette subfamily A member 4)
- REX1BD (required for excision 1-B domain containing)
- CALM3 (calmodulin 3)
- CA14 (carbonic anhydrase 14)
- TBXA2R (thromboxane A2 receptor)
- ADAM11 (ADAM metallopeptidase domain 11)
- AHNAK (AHNAK nucleoprotein)
- ISYNA1 (inositol-3-phosphate synthase 1)
- ADD1 (adducin 1)
- FAIM (Fas apoptotic inhibitory molecule)
- ASIC2 (acid sensing ion channel subunit 2)
- HNRNPM (heterogeneous nuclear ribonucleoprotein M)
- GMFB (glia maturation factor beta)
- ARHGAP19 (Rho GTPase activating protein 19)
- KLHL21 (kelch like family member 21)
- SORBS3 (sorbin and SH3 domain containing 3)
- FLJ42627 (uncharacterized LOC645644)
- CASP1 (caspase 1)
- TLCD3A (TLC domain containing 3A)
- DCTD (dCMP deaminase)
- HEMK1 (HemK methyltransferase 1, mitochondrial release factors N(5)-glutamine)
- ELAVL1 (ELAV like RNA binding protein 1)
- NOX4 (NADPH oxidase 4)
- GTF2H3 (general transcription factor IIH subunit 3)
- CALU (calumenin)
- DPM2 (dolichyl-phosphate mannosyltransferase subunit 2, regulatory)
- SNCA (synuclein alpha)
- PODXL (podocalyxin like)
- PLSCR2 (phospholipid scramblase 2)
- SLC27A3 (solute carrier family 27 member 3)
- APOE (apolipoprotein E)
- DNAI7 (dynein axonemal intermediate chain 7)
- KCNJ12 (potassium inwardly rectifying channel subfamily J member 12)
- ASMTL (acetylserotonin O-methyltransferase like)
- PLXNA1 (plexin A1)
- CDHR1 (cadherin related family member 1)
- BEX4 (brain expressed X-linked 4)
- TRAPPC3 (trafficking protein particle complex subunit 3)
- KIF5C (kinesin family member 5C)
- SPPL2B (signal peptide peptidase like 2B)
- CEP72 (centrosomal protein 72)
- KDM4A (lysine demethylase 4A)
- NFATC3 (nuclear factor of activated T cells 3)
- INTS3 (integrator complex subunit 3)
- CORO1A (coronin 1A)
- ANXA4 (annexin A4)
- MPC2 (mitochondrial pyruvate carrier 2)
- GOLGA1 (golgin A1)
- ASRGL1 (asparaginase and isoaspartyl peptidase 1)
- REG1CP (regenerating family member 1 gamma, pseudogene)
- CHRNA9 (cholinergic receptor nicotinic alpha 9 subunit)
- DNAI2 (dynein axonemal intermediate chain 2)
- ABHD2 (abhydrolase domain containing 2, acylglycerol lipase)
- CTRB2 (chymotrypsinogen B2)

Down-regulated or lower (67):
ATG2B, ATG4B, FGFR2, LPGAT1, CENPA, DAXX, AMD1, ATP6V1D, GP1BA, CYP2D6, GPRC5B, DSP, ZNF862, CHD3, TPD52L2, ERP44, DPP6, ELK4, EPRS1, HACD3, DTNA, CALM3, BTN3A1, NRAS, MYL9,
DGKA, C22orf31, BMP1, ACTR5, FAR2, BDH1, AURKA, CD84, PPP1R13B, MEF2C, BAD, ZMYM2, BBLN, ANAPC5, POU2F2, GRAMD4, FLNB, PAICS, KNG1, ADAM5, OR10J1, COA1, DUSP3, CABIN1, CPOX,
CAPN2, PRKACA, DEGS1, SACK1E, TIMM17B, DHX32, FERMT2, TMEM242, CADM3, C2CD2, LSR, AMH, POLG2, CDC14A, FOXK2, CANT1, IKBKE

Gene set: CPC008 PC3 24H-vu0418939-2-10.0
